MYBL1 KO MOUSE GSE28025 CREEDSID GENE 376
Mus musculus, Enrichr library TF Perturbations Followed by Expression

Study: GSE28025
Set type: genes differentially expressed after knockdown, knockout, mutation or overexpression of the named gene
Resource: http://www.ncbi.nlm.nih.gov/geo/

Up-regulated or higher (177):
Actg1, Akap12, Alad, Aldh6a1, Aldh9a1, Amhr2, Atp10d, Atp5mk, Atp5pb, Atp6ap1, Atp6ap2, Atp6v0c, Bex1, Bex4, Bhlhb9, Brca2, Ccdc90b, Ccn2, Ccnb3, Ccng1, Clk1, Col18a1, Col1a1, Col1a2, Col3a1,
Col6a1, Col6a2, Col6a3, Coxfa4, Cpe, Creld2, Crisp1, Cst3, Ctnna1, Cyb5a, Cyb5r1, Ddx3x, Dek, Dmxl2, Dusp6, Dync1h1, Eef1b2, Egr1, Emc7, Epcam, Erp44, Etfa, Evi5, Fat1, Fkbp3,
Flnb, Fmr1nb, Fnbp1l, Fth1, Glo1, Gpbp1, Grn, Gsta4, Gstp1, Hexa, Hmgn1, Hprt1, Hsp90ab1, Hspa5, Hspe1, Insl3, Ireb2, Iscu, Islr, Klhl12, Kmt2c, Lamp2, Magea5, Magea8, Mageb16,
Malat1, Man2a1, Med12, Mgp, MT2A, Mycbp2, Myl9, Ndufa1, Ndufb11, Nsfl1c, Nup93, Nxf3, Oat, Oaz1, Pbdc1, Pcolce, Pdcd5, Pfn1, Pgrmc1, Pigp, Plbd1, Polr2k, Polr2l, Ppp2r1a, Prdx1,
Prim1, Prss50, Psmd14, Ptgr1, Ptma, PTPRVP, Rab5a, Rbbp7, Rock1, Rpl14, Rpl21, Rpl22l1, Rpl23a, Rpl27, Rpl27a, Rpl28, Rpl32, Rpl34, Rpl35, Rpl36a, Rpl38, Rpl7, Rpl7a, Rpl9, Rps10,
Rps15a, Rps18, Rps19, Rps20, Rps21, Rps23, Rps24, Rps25, Rps28, Rps29, Rps7, Scml2, Selenok, Selenop, Sfr1, Sirt7, Slc18b1, Slc25a3, Slc52a3, Smdt1, Snhg6, Snx2, Acat2, Sparc, Sparcl1,
Spink8, Srrm2, Strn3, Sulf2, Tab3, Taf13, Taf7l, Tceal9, Tex15, Tipin, Tjp1, Tktl1, Tmem131, Tmem147, Tmem184a, Tmem87a, Tmsb4x, Trappc8, Trrap, Tuba1b, Ubc, Ube2a, Vbp1, Vnn1, Wfdc1,
Wipf3, Wnk1

Down-regulated or lower (309):
Snx1, Ppil4, Nup88, Uqcrc1, Mat2b, Ranbp1, Snrpd2, Me1, Chtop, Diablo, Ahcy, Ube2t, Aamp, Elof1, Gsta1, Lrrc34, Chchd2, Ezh2, Gm2a, Cox4i1, Gk2, Ndufb9, Ppid, Mrpl39, B3galnt1,
Cstf2t, Hdac1, Kctd14, Ddt, Mier3, Taf9, Bcap29, Psmb7, Pcna, Cenpp, Gps1, Ppm1m, Tex30, Zmynd10, Pik3r4, Phkg2, Cdc20, Tcfl5, Ropn1l, Sord, Lyar, Capns1, Cox8c, Med23, Eif5a,
Nphp1, Hirip3, Senp2, Pcbp1, Ndufc1, Rhob, Pam16, Tomm6, Cst9, Fam229b, Dnaja1, Hnrnpul1, Tmem70, Hnrnpll, Cby1, Cfap36, Crisp2, Lancl1, Ift22, Nup205, Eif3i, Pttg1, Glt8d1, Mdc1, Arl6ip1,
Slc7a5, Map1lc3a, Id4, Cse1l, Kpna2, Gkap1, Cct5, Chmp4b, Pex13, Spp1, Ptges3, Rnls, Mta2, Trim28, Cks2, Mbtd1, Adam2, Cct8, Cntd1, Rpl39l, Pbk, Capza1, Banf1, H2az2, Atp5pd,
Fam216a, Hsf5, Gsta2, Dennd5a, Nae1, Abhd14a, Trim37, Stmn1, Srrt, Stard3nl, Cklf, Lrwd1, Phpt1, Nol8, Pld6, Akirin1, Syce1, Ssna1, Gabarap, Hnrnph3, Meig1, Ldhal6b, Tmem97, B9d1, Nuf2,
Cct7, Rpl26, Gstt2, Clgn, H2ax, Nudc, Nxt1, Cd99, Hormad1, Tmem50b, Cep20, Rangrf, Pdha2, Mov10l1, Ppp1cc, Arl3, Ccdc136, Bod1, Cers3, Eid2, Ndufa13, Cox6b2, Efhd2, Pwwp3a, Ruvbl2,
Ube2s, H3f3b, Piwil2, Cct3, Atr, Get3, Tdrd5, Rpl19, Sav1, Hnrnpu, Ldha, Mrpl24, H1f10, Lamp1, Zbtb32, Ybx2, Ptpn20, Atp6v1g1, Pmpcb, Calm2, Fabp9, Cenpv, Phf7, Mif4gd, Stag3,
Cdc42ep3, Sh3gl3, Pcgf5, Dazap1, Tdrd9, Ddx4, Psip1, Uqcrfs1, Spata4, Qrich1, Erh, Ly6k, Vdac3, Spcs1, Larp7, Rsph1, Cox7b2, Ddx39a, Morf4l1, Stk33, Mtif2, Prmt1, Spint2, Ddb1, Tcea2,
Yeats4, Ccp110, Drap1, Psmd2, Zfand4, Meiob, Ccnb2, Uba2, Pdcl2, Mmadhc, TCAM1P, Piwil1, Spa17, Prc1, Psma8, Swi5, Gpx4, Acot7, Pebp1, Mcm7, Mael, Morn5, Cct6a, Chordc1, Arpc2,
Sephs2, Mboat2, Psmc3ip, Vdac2, Polr2g, Parp12, Calm3, Slc2a3, Zc3h14, Haus4, Spata33, Sh3glb1, Psmd6, Ybx1, RPS4XP3, Ddx25, Cacybp, Smc4, Syngr4, Znhit1, Fbp1, Tdrd12, Birc2, Rp9, Cfap20,
Slc25a39, Sugp2, Psma2, Setx, Nup62, Tex101, Selenow, Ndufv2, Cep43, Tmem107, Ybx3, Uqcrb, Dap3, Sycp3, Naxe, Mlc1, Nek2, Eef1a1, Eif1b, Tcp1, Urb2, Psmd8, Ldhc, Tesmin, Mrpl22,
Pdlim4, Sycp1, Ttc21b, Ap3s1, Ncbp1, Ndufaf3, Nup37, Calr, Hsp90aa1, Pabpc1, Ankrd54, Med10, Pdhb, Maged1, Kdm3a, Gstm5, Uba52, Ywhae, Nme2, St13, Sycp2, U2af1, Hspa2, Rpl6, Khdrbs1,
Cdca8, Ndufs2, Dnajb1, Pfdn6, Dynll1, Cog6, Sprtn, Wdr82, Rbmxl2
